Gene set: Aminocaproic Acid-2000 mg/kg in Water-Rat-Kidney-1d
Species: Rattus norvegicus
Database: Enrichr library DrugMatrix
Set type: genes differentially expressed in rat or human cells and tissues after a compound
Resource: https://ntp.niehs.nih.gov/drugmatrix/

Up-regulated or higher (276):
Abcb6, Abhd14a, Abi3bp, Acaa2, Acadm, Actl6a, Acy1, Adcy3, Adh1c, Agxt2, Akap17a, Akr1b1, Akt1, Amfr, Ankrd13c, Anxa1, Anxa5, Arap1, Arhgap39, Arid2, Arl1, Arl6ip5, Asgr1, Atp6ap2, Babam2,
Banf1, Bckdhb, Bloc1s2, Bola1, Btf3, C13h1orf116, C18h18orf32, C1qc, Calm3, Capg, Ccng1, Cd74, Cdc50b, Cdh1, Cdkn1c, Cdv3l1, Cela1, Chchd3, Churc1, Clcnka, Clk4, Clpx, Cmbl, Cndp1, Cnot10,
Col4a1, Commd6, Comt, Comtd1, Cops4, Copz1, Cox7b, Cryab, Csad, Cstb, Cul3, Cxcl11, Cxcl12, Cxcl9, Cyp7b1, Dab2ip, Dcxr, Defb1, Dgkg, Diaph1, Dnajc15, Dusp7, Echdc2, Eef1b2, Eef2,
Egf, Eif2s1, Eif4a1, Eif5b-ps1, Eloc, Epcam, Ephx1, Etnk1, Ewsr1, Fahd2a, Fam76a, Farp2, Fbln5, Fgl2, Fhl1, Flna, Fmc1, Fst, Fxyd2, Gal, Galnt11, Gar1, Gclc, Gda, Ggh,
Gpat4, Gpx3, Gstm1, Gstt3, Haus4, Hdip1, Hexa, Hmgn1, Hnrnpm, Hspa13, Hspbap1, Hspe1, Id2, Id3, Igfbp3, Igfbp5, Inmt, Irf2bpl, Isyna1, Itm2c, Kgd4, Pnp, Krt7, Ldhb, Lgals3,
Lmbrd1, LOC100125365, Lrba, Lrpap1, Ltap1, Lyz2, Lzts2, Macrod1, Macroh2a1, Map4k3, Mavs, Mcrip2, Mdh1, Med21, Mfn2, Mgat4b, Mrpl15, Mrpl28, Mrpl52, Msl2, Mtarc2, Myh9, Ncbp1, Ndufa3, Ndufa5,
Ndufb5, Ndufv2, Nedd4l, Nid2, Npy1r, Nrep, Nsf, Nsmce2, Nupr1, Odc1, Pam16, Papss1, Park7, Pcolce, Pdgfa, Pdia3, Phb2, Phpt1, Pitrm1, Plat, Plpbp, Ppp1r1a, Psma5, Psmb3, Psmb7,
Psmc2, Ptcd3, Ptprj, Rab11a, Rab11fip5, Rab17, Ran, Rbis, Rbm10, Rbm18, Rbp1, Rcn3, Reck, Rela, RGD1561181, Rnaset2, Rnpep, Rpl10, Rpl10a, Rpl12, Rpl23, Rpl32, Rps10, Rps15, Rps17,
Rps19, Rps6, RT1-Da, RT1-DMb, S100a13, S100a1, S100a4, Samm50, Sec11a, Selenoh, Sephs2, Sertad1, Sfpq, Slc22a2, Slc25a4, Slc35e3, Slc7a7, Slc9a3, Slpi, Sltm, Snn, Snrnp27, Sod2, Sparc, Spcs3, Spon1,
Spop, Spp1, Spp2, Sptbn1, Srrm2, St3gal5, St3gal6, Stmn1, Sulf2, Sult1a1, Swi5, Tacstd2, Tbca, Tbce, Tbxa2r, Tfam, Thnsl2, Timm10, Timm13, Timm8a1, Tln1, Tm9sf2, Tmed7, Tmed9, Tmem14c,
Tmem256, Tmlhe, Tnc, Tns1, Trim35, Trpc4ap, Trpm7, Tsku, Tsn, Tst, Txn1, Tyrobp, Uap1l1, Ube2b, Unc93b1, Uqcrh, Use1, Uso1, Vdac3, Wdfy1, Wfdc2, Wls, Wsb2, Yrdc, Zfp36l2

Down-regulated or lower (324):
Snw1, Atp5pb, Cdo1, Retsat, Gstp1, Folr1, Smim14, Rps11, Pxmp4, Apoe, Rad23b, Prph, Prpsap2, Slc25a36, Sypl1, Rab29, Nlgn2, Hibadh, Fmo1, Nr1h3, Lamtor2, Ctsc, Tgoln2, Rnf128, Naxd,
Acadl, Pcca, Cbr4, Canx, Tubb4b, Cdc42, Slc27a2, Inhbe, Txnip, Cyp4a8, Adamts1, Bdh2, Fmo3, Pgcka1, Pmpca, Psma2, Eci3, Chst10, Tacr1, Pttg1ip, Slc25a3, Pts, Lamp2, Prps1, Ypel3,
LOC302085, Ddc, Bkgd, Tnfsf13, Bzw1, Slc6a18, Slco1a1, Cubn, Atp6v1f, Ugdh, Bnip3l, Atp5f1c, Anapc5, Cryz, Dio1, Cpq, Cfl1, Rbbp7, Tuba1b, Umod, Aldh6a1, Abhd14b, Ethe1, Mrpl16, Nap1l4,
Sub1, Rab5if, Bckdk, Trir, Rnasek, Hspa5, Atp5f1a, Ppp1cc, Klk1b3, Fah, Psma1, Sccpdh, Ywhah, P4hb, Cltrn, Slc25a10, Popdc2, Gpm6a, Cand1, LOC120102456, Tmem205, Mpnd, Gclm, Tsen34, Pklr,
Pex39, Amacr, Cideb, Rpl39, Suclg1, Atp5f1d, Ctsf, Pdzk1ip1, Dpp7, Hadhb, Pacc1, Hao2, S100a16, Pgrmc1, Cisd1, Pecr, Glyatl2, Selenow, Maged2, Ndufb11, Lypla1, Acsl4, LOC690109, Dnajc8, Rps3a,
Rpl29, Tspan8, Arf4, Pgk1, Hsd11b2, Kmo, Rnf181, Zfp354a, Wnk1, Atp5mc1, Atp5mc2, Lage3, Eif5, Aadat, Calml4, Uqcrc2, Aifm1, Crym, Nptxr, Nit1, Pnrc1, Idh3g, Selenop, Slc7a9, Pck1,
Bcas2, Vps25, Yipf5, Mpc1, Glul, Slco1a8, Fyttd1, UGT1A6, Oplah, Pyroxd2, Ppp1ca, Cpd, Ephx2, Gc, Mrps12, Me1, Cd63, Atp1b3, Pole4, Slc38a2, Hspa8, Cox5a, Hdac6, Lrp2, Cltc,
Kcna2, Psmd4, Tspan3, Atp1b1, Sod1, Slc22a12, Sft2d1, Dnpep, Plac8, Ldha, Prdx1, Gnb1, Dmgdh, Fth1, Arl2bp, Yif1a, Ndufb8, Ubqln1, Sdhb, Ttc1, Klc1, Degs1, Acox1, Ppp2r1b, Hnmt,
Map3k12, Cdc50a, Ppp2cb, Nr2f6, Esd, Mtmr2, Dus1l, Rps20, Slc22a18, Cux1-ps1, Immt, Dstn, Tmbim6, Atp6v1c1, Rab11b, Atrnl1, Scoc, Skap2, Hrg, Emc3, Mtmr11, Rnf19a, C1h19orf12, Bsg, Mif,
Grhpr, Msrb1, Smad5, HIST1H4B, Calb1, Dync1i2, Gucy1b2, Lamp1, Mrps30, Cycs, Cxxc5, Rnf5, Pccb, Hoga1, Sdcbp, Slc3a1, PTHR1, Laptm4b, Asic2, Slc19a1, Ndufa10l1, Pcbp1, Cyb5a, Uqcc2, Ssna1,
Bri3, Timm23, Nme2, Cops9, Thada, Atp6v0e2, Mogs, Lyplal1, Aspa, Serp1, Ehhadh, Prss8, Txnl4b, Slc38a3, Akr7a3, Rdh16, LOC103690178, Tmed2, Plekhb2, Atp5mc3, Acsm2, Mmp2, Iah1, Cth, Serf2,
Baat, Pold4, Mrpl43, Mrps7, Dst, Acta2, Nsdhl, Nipsnap1, Plbd2, Gsta2, Rida, Fbp1, Nubp1, Tmem50a, Marchf6, Adi1, C1qbp, Sar1b, Ndufs7, Ermp1, Ebp, Tmed10, Cox19, Hnrnpk, Hadh,
Gatm, Puf60, Pabir1, Ctsh, Adora3, Nudt21, Osgin1, Acss2, Agtrap, Rraga, Nlrp6, Coa5, RGD1564906, Tpt1, Vps29, Decr1, Tsc22d1, Entpd4, Gspt1, Chd1l, Slc35b3, Pnrc2, Atp2b1, Fuca1
